# BB-62-SZ35_0.01uM

Organism: Homo sapiens
Source: Harmonizome dataset NIBR DRUG-seq U2OS MoA Box Gene Expression Profiles
Set type: drug perturbation
Association: gene-drug perturbation associations by differential expression of gene following drug perturbation
Measurement: gene expression by RNA-seq

Dose=0.01uM, 1-(3,4-dichlorophenyl)-2-[2-imino-3-(2-methylbenzyl)-2,3-dihydro-1H-benzimidazol-1-yl]ethanol targeting CBX7 (Novartis, 2881134)

Increased expression (32):
APRT, RPL11, COX7C, RPL28, RPL31, PSMD12, FBXW5, UBA52, VAPA, EIF3I, LDHB, MYL6, VIM, ARF6, ELOB, UQCR10, RPL23, TMSB10, LGALS1, PPDPF, RPL19, RPL8, RPS21, GADD45GIP1, NT5DC2,
COX4I1, XAGE1A, SKP1, RPS15A, TUBB4B, RPLP2, RNASEH2C

Decreased expression (3):
- ZNF740 (zinc finger protein 740)
- TCF7L2 (transcription factor 7 like 2)
- POMGNT2 (protein O-linked mannose N-acetylglucosaminyltransferase 2 (beta 1,4-))

Link: https://pubchem.ncbi.nlm.nih.gov/compound/2881134
